Organism: Homo sapiens
Source: Enrichr library L1000 Kinase and GPCR Perturbations
Set type: genes differentially expressed after knockdown, knockout, mutation or overexpression of the named gene
Resource: https://clue.io/

Up-regulated or higher (300):
ABCB9, ABCG4, ACAD10, ACKR2, ACKR5, ADAM22, ADAM30, ADAMTS13, ADAMTS7, ADRB3, AKIRIN2-AS1, AMELY, ANP32CP, ARFGEF2, ASCL3, ASIC2, ATG12, ATP13A2, BAIAP2L2, BRWD1, BTN2A1, C22orf46P, CABP5, CACNA1G, CACNG2,
CAPN10, CAPN15, CBFA2T2, CCDC177, CCDC28B, CCKAR, CCT8, CDH15, CDK13, CDK5R1, CFAP74, CHAT, CHRND, CHRNE, CLCA1, CLDN11, CLDN16, CNR2, COASY, COL11A2, COLQ, COPS2, CPLANE2, CROCCP3, CSF2,
CSN2, CXCL2, DAB1, DAGLA, DCHS2, DCUN1D4, DDX3X, DESI1, DGCR5, DHX38, DICER1, DIPK2B, DKFZP434C153, DLX4, DMTF1, DNAI2, DNAJC4, DPP3, DRD5, DSN1, EFR3B, ELAVL2, EML2, EML3, ENGASE,
EPB41L5, EPHA5, EPS15L1, EXTL1, EZH1, EZH2, FBXL6, FEZ2, FMO6P, FN3K, FRMPD1, G6PC2, GALK2, GFOD1, GGTLC2, GLP1R, GML, GNAT1, GNAT2, GNB3, GNL3LP1, GPATCH3, GPR12, GPR3, GPR50,
GPR75, GSS, H3C12, HCG4B, HERC4, HIVEP3, HMBOX1, HTN3, HTR4, HTT, HYAL4, IFNA10, IFNA6, IL23A, INPP1, IPO8, IQCB1, ITIH4, KCNA4, KCNB2, KCNIP2, KCNMB3, KHDRBS1, KHDRBS2, KIAA1549L,
KLHL18, KLHL21, KLK14, KMT5B, KPNB1, KRT33B, KSR1, LAGE3, LCMT2, LCT, LDLR, LGI2, LIM2, LINC01558, LOC157562, LOC284244, LOC441601, LOC647070, LRRC41, LRTM1, LTK, LYRM9, LZTS1, MADCAM1, MC2R,
MCF2, MCFD2, MCM3AP, MED14, MIEF1, MYH7B, MYT1, MZF1, NBR2, NCDN, NCR2, NDST4, NEUROG1, NME8, NMT1, NOS1, NRDE2, NTNG1, NYX, OR10H3, OR10J1, OR12D2, OR2H1, OR2H2, OR2S2,
OR5I1, OR7A17, OR7C1, OTOF, PCDHB1, PDHX, PDPR, PES1, PEX5L, PGS1, PHEX, PHF24, PHIP, PIWIL2, PKNOX1, PLCB2, PLXNA3, PODNL1, PPEF1, PPP1R7, PPP2R5E, PPP5C, PRDM10, PRMT8, PROP1,
PRRG3, PRX, PRY, PSG7, PSMD2, PTCH2, PTPRR, PUM1, RANGAP1, RAP1GAP, RASGRF1, RASGRP2, RBL2, RGP1, RGS6, RHEB, RHO, RHOT2, RPL13A, RPS24, RPS3A, RRP12, RS1, RSL1D1, RSRC2,
RUNX1, RXFP3, SAG, SARDH, SCAPER, SCN4A, SCNN1G, SEC22B, SEMA6B, SIK2, SIRPB1, SLC11A1, SLC13A2, SLC15A1, SLC16A8, SLC1A7, SLC41A3, SLC9A5, SMARCA4, SMG9, SMIM7, SMYD5, SNAP23, SNCAIP, SNX1,
SPAM1, SPIN2A, SPTBN5, SPTLC3, SREBF2, SSTR2, ST20, TAS2R16, TBC1D22A, TBC1D30, TBR1, TBX10, TBXA2R, TCF20, TEX13B, THRB, TMEM94, TMOD2, TNKS, TOPBP1, TRABD, TRMU, TRPV5, TSC22D2, TTC22,
TTLL12, TTLL3, TUB, TUBGCP4, UBC, UBE3A, UNC5C, USH2A, USP34, VPS4A, VPS53, WDR4, WNT7A, WRNIP1, XIAP, YWHAH-AS1, ZBED4, ZFPL1, ZFR2, ZIC4, ZNF154, ZNF334, ZNF614, ZNF695, ZNF711

Down-regulated or lower (300):
CRYGC, ULK4, ELOVL1, ZNF205-AS1, KRTAP2-4, CMKLR1, RRP1B, RPS13, TOMM22, TSPAN6, AGXT, FLT3LG, BMP10, KCTD9, APOL5, NECTIN1, HMGXB4, CDK2, AFF3, LFNG, TMEM140, PFKFB4, IRGC, ATP6V0B, GLB1,
LGALS13, RPS27, RPL12, RPL14, TMEM53, CENPQ, PKD2L2, DBR1, OPRM1, SDHAF1, STK25, TSPO2, HES2, EPHA1, CHRNA4, GLMN, EXD2, PRCP, OR3A2, CCDC121, IKZF4, ZBTB44, OPN1SW, PURG, GRM1,
ASB4, GDAP2, TRIM21, SGCB, GRIA3, EFNA2, AKAP13, ZPR1P1, ELAC1, STAMBPL1, MELK, KDM8, H4C4, NR2E3, DDIT4, GPRIN2, CLDN14, SVEP1, FTL, RPL23A, LMO1, GTF2A1, ZNF410, ECH1, RPL34,
CSRP1, HEATR1, TBX5, FAM76A, HTR3B, PIGC, ZNF442, RPLP0, TP53AIP1, SOX2, NDUFAF5, GLT8D1, TEF, RPS29, PSME2, ZNF221, ICMT, GNPDA1, EVC, F2RL3, MBD2, ARSD, GIPR, HGC6.3, PATZ1,
RPL30, H2BC13, ALDH1B1, PPP2R3C, PLXNB1, TTTY14, TMEM214, P2RY10, GID8, CCDC85B, POT1, UBE2L6, NACA4P, ITGB5, EPOR, ASAH1, UBXN4, SP4, STAT2, FAM149B1, SEC14L4, A4GNT, LMTK2, CER1, BPNT1,
AGFG2, RNF31, EVPL, SP3P, MIA2, RGR, EHMT1, JPH3, LOC400084, TMEM115, MAGEC3, PTPN13, RNF17, GSTA1, EDDM3A, TOP3A, DVL2, GOLGA2P5, PLEKHH3, KIF1C, SLC35F6, SEMA3D, TRIM10, HSD17B10, PDCD2,
MAPK8IP1, RPSA, LY6G5C, MAPK1IP1L, SLC38A10, RNF41, PLD2, PSMG2, TRMT44, TSSK1B, PITPNM3, ART4, TOR1AIP1, THOC5, PPP1R2C, RPN1, TBL1Y, TRGV5, ADCY2, ADI1, ZNF280B, LRRFIP2, MGAT5, POLR2F, MRE11,
INSL6, PTPRS, TRAV8-3, KLHDC2, DLGAP1, MTMR2, BMP1, HSD17B3, COX10, RASAL2, EFCAB14, TRBV10-2, CYP2C8, PON1, TUBB6, LGALS1, MIR622, ZFY, SPEF1, NOVA1, PLPP1, LINC01587, NPC2, HACL2, TNXB,
RPL41, ASCL2, CEACAM21, HABP4, MRPS14, CDC20, PMS2P4, TRIM3, MPL, OR7A10, CBY1, TES, KIR3DS1, KLHL1, TRMT61B, RPL27, CRYGB, SS18L2, PCDHA2, ADRA1B, CSDE1, HS1BP3, ITPK1, IKZF3, MASP1,
PGK2, IQSEC2, CGRRF1, VN1R1, EDN2, CD28, TP53I11, DNPEP, BECN1, PSMB9, NIPSNAP1, GNAS, PLA2G3, TEX13A, CPT2, FBXW10B, GCAT, PIGO, ONECUT1, LINC00588, PCYT1B, CDKL5, ABCB6, H2BC15, HLA-DMA,
FOXH1, BORCS6, PTPRJ, POU3F4, MRTFA, FGF5, HS3ST1, ZXDB, PIN1P1, KRT35, RPS19, RRAGD, EXOG, ADCY10, GSR, GP2, CCNB2, SMIM2, PDE12, APEX2, KIAA0087, AGPAT1, KLHL22, RPL32, ABCB11,
H4C6, SMG7-AS1, CACNG5, PAK1IP1, S100A6, CYP2A7P1, PAPOLB, RPS6, ADRA1A, TRIM26, ETV2, CCHCR1, HS3ST3B1, TYMS, AZGP1P1, FOXL1, PIN1, GCGR, SYN3, TMEM248, EXOSC1, DLGAP2, TOP3B, SIGLEC8, CDC25A

Gene set: PDGFRB knockdown 96h A375
